# BRD-K49005954

Organism: Homo sapiens
Source: Harmonizome dataset LINCS L1000 CMAP Chemical Perturbation Consensus Signatures
Set type: small molecule perturbation
Association: gene-small molecule associations by differential expression of gene following small molecule perturbation
Measurement: gene expression by L1000 assay

Increased expression (389):
LAMA3, TPH1, MAP2K5, NDUFAF5, PJA1, VSIG10, NPY2R, GAN, ZCCHC4, C3orf52, PNLIPRP2, METTL2B, PKDREJ, HSD17B2, FLAD1, FAM204A, CLDN8, MMP28, HESX1, ZNF484, CTAGE1, GPR85, MCF2L2, ZNF410, ZSCAN5A,
RNF128, CCDC121, SLC18A1, GCG, SLC26A3, C10orf88, EIF5A2, DPM3, PSPH, AIPL1, OR7E24, OR2B2, RFC5, WDR76, RNPS1, TPMT, EXOC6B, R3HCC1L, PGK2, ANKRD7, SNX29P2, HCRTR2, TIPIN, RNF34, WDR25,
CYLC2, ERO1B, MRPL46, PNLIP, ZBTB3, CC2D2B, GOLT1B, LINS1, VEZT, CGRRF1, CERS6, TBXA2R, RECQL, TAF13, INSL5, ZNF639, CST3, PCTP, PLA2G1B, NR5A2, PARPBP, SPINK1, PPY, ZNF770, CTNNA2,
VPS50, ARL14, DAD1, CCDC144A, MS4A12, AP4E1, DDO, FGF12, SEC22A, CELA2A, CDH9, C1orf50, TSPAN2, ITPKA, TLK2, PIWIL1, THAP9, DHFRP3, P2RY14, KLK1, SHCBP1L, LINC00474, CENPQ, MRPS11, PARP2,
TMEM115, ZNF362, ABHD18, USB1, ABRAXAS2, UQCR11, CA4, ATP5ME, STEEP1, CRYGB, CHGB, CELA2B, SLC30A10, SPRYD7, GPATCH2L, DHRS7B, BDKRB1, CHRNB4, ADAM3A, CIAPIN1, RAVER2, RIC8B, UQCR10, REEP4, PMCHL1,
ABHD5, LINC01587, KPNA5, MRPL52, PRR5L, STRADA, CPB1, FLT3, CYP17A1, CCNT1, DLGAP2, HAND2, ZNF157, BPNT1, CCL8, OR2J3, MAPKAPK5-AS1, ZBTB6, GATC, KNL1, GID4, DSC1, OMD, ZNF695, UNG,
ELP5, NPPB, UNC50, EOLA2, JUN, GKN1, UTS2, DBR1, SLC25A31, DCXR, MED18, MTF2, PKNOX1, AP4S1, ATG16L1, EFNB1, PI4K2A, GPRASP3, STAP2, ZNF189, ATOX1, ATP6V0A2, PRSS3, CPA1, SIGLEC6,
CYSLTR1, YOD1, AQP8, RAD51B, TACO1, CYP7B1, SYCP1, NDUFA1, MANF, UQCRH, LY6G6C, HHLA2, GATA6, IL18, MSTN, MTM1, NDUFA9, CT62, TIAM2, BMP2, CLCA1, LRRC19, FAM186A, PHLPP2, MYO7B,
SPINT3, DSG1, SI, PLSCR2, MSH4, HERC4, MKKS, CDY1, GPR176, IQCH, MORC1, RBM12B, KDM4D, C1orf174, MAGEB3, FICD, HBS1L, PDP1, PRPS1L1, ADCY10, LRRC2, FOXJ3, ZG16, BRAP, XIAP,
CHP2, TAS2R1, CINP, AACS, PNPLA4, MC2R, PCSK1, CUZD1, ENTREP2, IPPK, TULP2, CNOT7, EMC8, DDIT3, ATP8B4, NPVF, MINPP1, USP46, AUNIP, FERRY3, SLC28A2, SPO11, KLHL28, SLC5A4, MROH9,
SHB, GNAI1, COX11, SEC61G, TRMT2B, NDUFB4, SUV39H2, PKD1L1-AS1, MBNL3, ZSCAN31, APTX, SLC35A5, IFNA2, PPP3CC, BAIAP2L2, GFM1, SGCG, KPNA1, TIMM8A, B3GALT1, TAS2R16, SMIM2, PTHLH, FMO5, SCGN,
ZNF234, CCL11, IL26, CRYBA2, WASHC3, TRPV5, TANK, TTC23, B3GALT5, COX6A1, RADX, ERG28, FBXO4, POLR3B, CFAP70, FOXJ2, MARCHF3, INPP5B, TMEM164, MTAP, COL17A1, NDUFC1, FPGT, IST1, SLC39A14,
MTNAP1, PMCH, BAG5, CAPN9, TMEM254, SPRING1, POP7, FKBP14, AKAP10, ABI3BP, ATP5MC2, ZNF480, HUS1, STAG3L4, GAK, ALKBH1, IL17RB, COPS7A, AP5S1, GTPBP8, TAS2R10, MTMR8, GINS3, TAS2R9, GLA,
KITLG, POU1F1, TMED2, CCL27, FSCN3, BCL10, UCN, CDC42EP3, EXOSC1, YIPF4, OIP5, MIS12, ANO10, PPP1R12B, DCAF17, USP53, GOLPH3L, SUPT7L, MGAT4C, CYLC1, COMMD4, ACAD8, STX8, KRTAP4-7, CDK5RAP1,
MMP13, LINC00588, OXSM, RAB27B, RETN, RAB40A, THAP1, GDAP2, ASPSCR1, BCO1, POLR1F, SLC44A1, NDUFAF7, EOLA1, TRPC5, PEX12, WDR45B, TMEM11, ADTRP, SLC61A1, SYNJ2BP, MFHAS1, TSFM, PTGFR, FAABTP,
PPP2R2B, ANKRD36BP2, ENOX1, CHD2, VPS33A, TBCCD1, PLCXD1, CYP27B1, CHML, NEDD8, MBTD1, SLC25A23, CACNG3, CDC40

Decreased expression (256):
ERBB3, MAL, DST, EPB41L2, GRAP2, CENPF, NOTCH3, UBL3, FAM149A, CYP2D7, KAZN, KANK2, RUNX3, NINL, EIF4G1, TPR, TPX2, MPDZ, TPPP3, CEP250, MAP1B, DDX21, DOCK9, TPD52, KCNC3,
FXYD3, SDCBP, KRT81, TPM1, LCAT, DENND1C, CD2AP, GADD45A, AKAP9, TCERG1, ZFHX3, UBXN4, IFT88, ERBIN, DLX6, CCNE1, CLDN4, TRPV4, SLC22A7, ADGRL1, TTLL1, TEKT2, ELN, PRB3, ITGB1,
N4BP3, TGM2, SOX10, PLCB4, SOX13, PCDH17, C22orf46P, ENO3, POMT1, PDE3B, PITX1, JAG2, ELOVL5, PIGB, SLC29A2, ITPK1, SUPT20H, GDF5, RAB3D, CRH, ENAH, RANBP2, MPRIP, LPO, CHERP,
COL11A2, PTPN12, FEZ1, FNBP4, RASSF2, PZP, TEAD3, BMPR1B, PRB1, OSBPL10, OTOF, ENPEP, DNAH6, KIF5C, ADAM20, CFAP74, PRB4, MUC5B, CTAG2, NR1I3, BGN, U2SURP, LRBA, SSB, TDRD12,
FOLH1B, CPNE7, MXRA8, MYO6, TKTL1, PEX1, COL3A1, NFE2L3, EYA2, TRIP13, SPAG8, GALNT2, EHBP1, TOMM20, ACAN, PTPRU, ESPL1, SYT2, PAQR6, COTL1, ADARB1, KATNIP, CFAP298, ZNF215, SLC2A10,
IK, TENM1, CCT6A, PPFIA4, CFAP45, KDM3B, ITGA10, AQP5, KLF3, ATAT1, NKX3-1, ERICH1, EPS8L2, COL4A1, COL6A3, CCR1, LBR, ZAP70, TNC, HES1, NLRP2, CUL7, CBS, HOOK2, USP24,
CKAP5, MS4A1, TSPY1, PPP1R17, NKX6-1, CCT8, LPP, PTP4A3, ABCC6, GPR37L1, AEBP1, DUOX1, SIT1, RASL12, DTNB, KHDRBS1, PRAME, MDN1, BMERB1, EIF4H, STX10, NSUN5, COL18A1, S100A2, LIMK1,
DTX2, PLEKHB1, PAX9, ZIM2, SNED1, CTSL, ABCA1, GLO1, DSG2, RDH16, PPT2, TUBA4B, CAPN3, RRP1B, ISYNA1, LPAL2, TUBB1, MYOZ1, SIM2, NID2, TBC1D2, MYH7B, CYP1B1, EFNA5, TACSTD2,
LHFPL6, RPGR, NSD1, ZBBX, TGFB2, UPK1B, RAD23A, DOCK6, HIP1, PAX5, CELSR1, TMEM231, GPRC5C, FSTL1, TPD52L1, ADGRG6, TSNAXIP1, MYH10, ACTN4, EPHB3, TREH, PIP4K2B, LOXL2, DHFR, DNAI1,
PLXDC1, GPC1, MBL1P, PPP6R2, MELTF, LDHA, MAGEA3, SIN3B, CTNNA1, CRYL1, GPSM2, COL6A2, DNM1, ALMS1, STATH, ALPL, MOK, ARAP1, ZC3H7A, ZMYND10, DYSF, GPRC5A, EFHD1, FKBP9, APPBP2,
DDX18, CASR, SF3B1, SMC3, DHX9, NAGA
